# LJP007 HEPG2 24H-KW-2449-3.33

Organism: Homo sapiens
Source: Enrichr library LINCS L1000 Chem Pert
Set type: genes differentially expressed after treatment with a drug or compound
Resource: https://clue.io/

Up-regulated or higher (41):
ADGRE5 AKR1B1 AMIGO2 AOPEP APOD ATP6V1D CD3D CRABP1 CST1 CXCL14 CXCL5 DEGS1 DUSP6 ERBB3 GLRX GREM1 HERPUD1 INPP1 ITPR1 LAPTM5 LRP10 MFAP5 MT1E MYO6 NOS3
NR4A2 PAPSS2 PLAAT3 PRAF2 RFX5 SFRP4 SLC7A11 SPINK2 STOM SYNM TFPI2 TGM2 TM4SF1 TM4SF20 TXN VIM

Down-regulated or lower (50):
GLUL, CENPU, DACH1, BZW2, RNF138, TCN1, HP, GINS2, LTF, SERPINA1, ORM1, CCL20, ADD3, SPARC, TF, CLU, MAGEA6, CACNA2D2, LYPD1, CA2, TPSAB1, SERPINB2, KIF20A, CYP4B1, ESR1,
TPSB2, UCP2, MTSS1, CD24, KRT19, TAGLN, IL1R2, FGFR2, EIF5, SERPINE1, ASCL1, CFB, LMO4, S100A9, TSPAN1, MAGEA3, THBS2, TPBG, DFFA, WNT5A, TMT1A, CETN2, GGH, CES1, VCAN
